BRD-A18497530_EI-293_MCF7_6.0_h_10.0_um
Homo sapiens, Harmonizome dataset LINCS L1000 CMAP Signatures of Differentially Expressed Genes for Small Molecules

Set type: small molecule perturbation
Association: gene-small molecule associations by differential expression of gene following small molecule perturbation
Measurement: gene expression by L1000 assay

Increased expression (61):
ACP3, ADA2, ADD3, AEBP1, ALDH1A3, ALDH5A1, ANPEP, ANXA1, CAV1, CAV2, CFD, CLC, COL1A2, COL3A1, COL5A2, COL6A1, CPM, CSTA, DKK3, EFEMP1, EMP1, EPAS1, EPHB2, FABP1, FBLN1,
GJA1, GPM6A, GPNMB, GSTA1, H1-2, IFITM1, IGFBP5, KCNJ2, MAOA, MDFIC, MSN, NLRP2, NPTX2, NREP, OLFM4, PBLD, PCK1, PKP2, PLA2G2A, PLAT, RCBTB2, RUBCNL, SEMA3A, SERPINE2, SLC16A1,
SLC26A3, SLC4A4, SOX11, SUCLG2, TCF4, TMEM47, TSPAN7, UCHL1, UGT2A3, UGT2B17, ZNF532

Decreased expression (128):
1060P11.3, ABCF3, ABL1, ACBD3, APPBP2, ATP1B1, AURKA, BAG3, BAG5, BAMBI, BLCAP, BRPF1, CANT1, CCL19, CCNA2, CCNF, CDC20, CDC25A, CDC42EP4, CDCA4, CDK7, CDKN1B, CEBPA, CHERP, CKS2,
COIL, CSTF1, DBF4, DDIT4, DDX28, DDX39A, DKK1, DNAJB1, E2F3, EIF4ENIF1, EIF5, ESR1, FASTKD5, FOXO3, GABPB1, GATA3, GCH1, GEM, GNL3, GRWD1, HSPH1, IER5, IGF1R, INSIG1, INTS5,
ISG20L2, JMJD6, KDM2A, KDM5B, KEAP1, KIF2A, KPNA2, KRT14, KRT17, KRT7, MAFF, MAPK6, MCL1, MED13, MGAT2, MMP7, MYC, NCK1, NET1, NFKBIA, NGDN, NOL11, NRIP1, NUP58, NUP62,
NUP85, NXT1, PARP2, PATZ1, PDGFA, PHF20, PIK3R1, PLK1, PLK2, POLG2, POLR1D, PPM1D, PPP2R2A, PROM1, PSMG2, PTRH2, RAE1, RANBP2, RBM15, RNF139, RNMT, RRP1B, RYBP, SACS, SCAF8,
SCAND1, SESN1, SLC19A2, SLC38A2, SLC61A1, SLC6A14, SMG8, SOX4, SOX9, TACSTD2, TASOR2, TBP, TCN1, TEX10, TFAP2C, TFF1, TGIF1, THAP11, TIMM9, TLE1, TMEM11, TNPO1, TRPS1, TXNDC9, UAP1,
USP22, WDR82, XBP1
